LJP006 HEPG2 24H-XMD-1150-10
Homo sapiens, Enrichr library LINCS L1000 Chem Pert

Set type: genes differentially expressed after treatment with a drug or compound
Resource: https://clue.io/

Up-regulated or higher (54):
MME, NOTCH2, SIGLEC15, RARRES1, ID4, DRC9, KLF4, PLIN1, SQOR, TIMP4, CLU, MUC1, BHLHE41, QPCT, SERPINB7, NAT1, JAG1, TPD52L1, CSTA, GATA3, EHD3, RHOQ, CASP1, ENPP2, TMC5,
VAV3, CD9, SYNE3, BTG1, ZNF185, GNG11, GSPT2, ST3GAL5, LPIN1, AGR2, LEPR, ZEB2, LDHB, PTGDS, LXN, TCIM, MFAP5, S100A11, DMD, C2CD2, PCDH9, NR3C1, ADAMDEC1, CX3CR1, CYP1B1,
LGR4, TFF1, DMXL2, TENT5A

Down-regulated or lower (67):
- PRG2 (proteoglycan 2, pro eosinophil major basic protein)
- EIF5A (eukaryotic translation initiation factor 5A)
- COL1A2 (collagen type I alpha 2 chain)
- FOSL1 (FOS like 1, AP-1 transcription factor subunit)
- APOA1 (apolipoprotein A1)
- IGKV4-1 (immunoglobulin kappa variable 4-1)
- SPON2 (spondin 2)
- FGG (fibrinogen gamma chain)
- IFITM3 (interferon induced transmembrane protein 3)
- CXCL13 (C-X-C motif chemokine ligand 13)
- GPX3 (glutathione peroxidase 3)
- CADPS2 (calcium dependent secretion activator 2)
- TFR2 (transferrin receptor 2)
- ALB (albumin)
- HP (haptoglobin)
- OXA1L (OXA1L mitochondrial inner membrane insertase)
- APOH (apolipoprotein H)
- MEF2C (myocyte enhancer factor 2C)
- NREP (neuronal regeneration related protein)
- TMSB15A (thymosin beta 15A)
- RBP1 (retinol binding protein 1)
- GRB7 (growth factor receptor bound protein 7)
- IFITM2 (interferon induced transmembrane protein 2)
- ST6GAL1 (ST6 beta-galactoside alpha-2,6-sialyltransferase 1)
- RARRES2 (retinoic acid receptor responder 2)
- ACAA2 (acetyl-CoA acyltransferase 2)
- CD93 (CD93 molecule)
- YME1L1 (YME1 like 1 ATPase)
- PODXL (podocalyxin like)
- IGKV1-5 (immunoglobulin kappa variable 1-5)
- IGLJ3 (immunoglobulin lambda joining 3)
- AQP1 (aquaporin 1 (Colton blood group))
- VCAN (versican)
- COL6A1 (collagen type VI alpha 1 chain)
- VEGFA (vascular endothelial growth factor A)
- SLC2A10 (solute carrier family 2 member 10)
- CFI (complement factor I)
- DPYSL3 (dihydropyrimidinase like 3)
- RAD23B (RAD23 nucleotide excision repair protein B)
- CRABP2 (cellular retinoic acid binding protein 2)
- ZFP36L1 (ZFP36 like 1 zinc finger CCCH-type)
- PSPH (phosphoserine phosphatase)
- ATP6V1D (ATPase H+ transporting V1 subunit D)
- APOC3 (apolipoprotein C3)
- MAPK13 (mitogen-activated protein kinase 13)
- RGCC (regulator of cell cycle)
- TSPAN4 (tetraspanin 4)
- SLC39A14 (solute carrier family 39 member 14)
- NETO2 (neuropilin and tolloid like 2)
- TF (transferrin)
- SPP1 (secreted phosphoprotein 1)
- HSPD1 (heat shock protein family D (Hsp60) member 1)
- PSMB8 (proteasome 20S subunit beta 8)
- C3 (complement C3)
- LYPLA1 (lysophospholipase 1)
- SLC16A3 (solute carrier family 16 member 3)
- APOA2 (apolipoprotein A2)
- PLIN2 (perilipin 2)
- COL6A2 (collagen type VI alpha 2 chain)
- JCHAIN (joining chain of multimeric IgA and IgM)
- MBP (myelin basic protein)
- STK10 (serine/threonine kinase 10)
- PCLAF (PCNA clamp associated factor)
- IGLL3P (immunoglobulin lambda like polypeptide 3, pseudogene)
- APOB (apolipoprotein B)
- AHSG (alpha 2-HS glycoprotein)
- CAMK2N1 (calcium/calmodulin dependent protein kinase II inhibitor 1)
